Organism: Homo sapiens
Source: CM4AI KOLF21J CRISPRi Gene Perturbation Atlas, Harmonizome

Up-regulated genes (300):
PARP12, BKGD, MPZL2, ZNF175, MYH9, IFI35, C8orf48, GPC6, MINDY4B, LRRC56, VASN, TM4SF18, CCDC17, RNMT, HES7, LOC124904542, ITGA4, PHACTR3, GPC5, BBOF1, MICALL2, LEF1, EXD1, MMP19, YLPM1,
PSD, ZNF391, MROH6, EIF4EBP2, PPP1R36, WSCD2, OR2H2, ZBBX, ALOXE3, FOXO4, FCRL5, RALGDS, RLN1, MYO18B, IGF2R, MYL5, CHMP6, MUSTN1, TXNRD2, IL1R1, ROMO1, APPBP2, PKP1, OLIG3, SERPINA10,
PODN, APBB3, YIPF7, ELFN1, SPATA1, ZNF41, NDRG1, SCRT2, SLC60A2, MAFK, PLA2G4B, LIX1L, NTMT2, GSTT4, SLC25A34, TENT5C, ALPK1, PLEKHG4, CLIC2, FAM228A, MARCHF9, PRH1-TAS2R14, GALNT16, RASL10A, PELI3,
ALS2CL, DBR1, CETN2, DDX60, TADA2B, SRRM5, SCIMP, TAFA3, CEBPA, SYT3, UBE2U, TLE2, NEK4, DSC3, PDGFRL, ELL3, THBS3, TAC4, LYPD5, CCR10, SLC22A1, MYCBP, DNAJC28, RUMY1, RNF128,
KANK4, NOTCH4, PNLIPRP2, PGBD4, ZBTB7B, C1R, TNS2, EFEMP2, H2BC26, MIEF2, NOD2, SHBG, ACADS, AP1G1, GALNTL6, MEF2D, PRLR, CAPN3, FAM163B, TMED6, ARL9, OMG, DGKI, C1QL3, CMKLR1,
RBPJL, FMO5, TMEM121, LRRC75B, ACE, UCP3, THUMPD2, ZCWPW1, SERPINE3, IQUB, MYLK4, FAM53A, PKP4, PKP3, FRS3, AMN, DDX56, HCRTR1, SLC9A2, EBF3, SPATA31H1, KCNK17, CUBN, AIRE, GPRASP3,
AIF1, SLC12A1, WFDC1, CNTNAP4, SIRT5, PPM1J, NUDT4B, C1orf50, COX18, LMTK1, TRIM11, PIGR, TMEM154, NPAP1, TET2, GSTT2B, ERBB2, DEGS2, DPEP1, ASXL3, GOLGA6C, F13A1, SMCO2, SOX13, FAM86B2,
COL6A6, XKR7, FYB2, P2RX1, MAGEA4, CRYBB2, GLB1L3, LIMS2, NWD1, CPLX2, CHMP2A, LILRB5, DOT1L, SCN4B, IFIT1, HPSE2, CCDC183, DISP2, PAG1, GRPR, SACK1A, GARIN6, SERINC4, GOLGA8R, HSD17B13,
KIAA0825, COL20A1, EBF2, SULT2B1, FIMP1, TRIM47, CELF6, NR1D1, CYP3A5, FBLN5, MB, IL22RA1, MUC16, CREBRF, MSL1, RERGL, NIPAL4, PAFAH2, CHST14, HCN3, GPATCH11, ARMC5, ALDH1A2, PAPPA2, PGAP1,
KCNH6, ABCG4, COA8, GRK2, DRICH1, ZNF600, PPP5C, APOBEC3G, PWWP3A, NPIPA7, TOR4A, SNX22, RNF17, SP100, DNAH12, NDUFB2, FBXO48, CYP20A1, PCDHA13, DNAH10, TMEM35A, SERF1A, POLD4, APC2, SLC35G5,
KIF26B, SPAG4, CRYZL2P-SEC16B, DUSP3, RUNDC3A, ZMAT3, GPR108, SPRYD3, MAPRE1, SPN, MYRFL, SLC5A4, DDIT3, TNNC2, USP14, SCGB1A1, CATSPER2, TCEA3, ZNF287, DIABLO, MYMX, ENOX1, IRF9, EML5, PDZD7,
CYP3A7, CA7, ACOT2, GULP1, B3GALNT1, TBX15, HSD17B8, CSAD, ANKRD37, CTSS, RASSF5, SGK2, DNAAF8, CD38, GDPD3, PTGS2, CHAD, PAQR9, EYA2, TMC4, CMPK2, ZNF766, INPP4B, MAPK12, SLC17A6

Silenced gene: CEP120
